Organism: Homo sapiens
Source: Enrichr library Table Mining of CRISPR Studies
Set type: hits from tables of published CRISPR screens

Genes (26):
RARB, ADH1A, ALDH1A3, RBP4, RBP1, RXRB, CYP1B1, RXRA, ALDH1A1, CRABP1, RDH5, ALDH1A2, RARG, ALDH1B1, RARA, CYP26A1, CRABP2, RDH10, RXRG, FABP5, ADH7, CYP26C1, RBP2, CYP26B1, ALDH8A1,
STRA6

Gene set: Synthesis retinoic degradation acid signaling, PMC6892198 (Table2)
Study: PMC6892198
